Organism: Homo sapiens
Source: Harmonizome dataset Tahoe Therapeutics Tahoe 100M Perturbation Atlas
Set type: drug perturbation
Association: gene-drug perturbation associations by differential expression of gene following drug perturbation
Measurement: gene expression by RNA-seq

Increased expression (100):
P4HB, IGFBP3, VEGFA, TPM3, RBM25, RAI14, FBXO32, TMF1, MSN, EIF2AK2, P4HA1, HNRNPDL, FAM13A, HDGF, ENO2, HLA-B, SOX4, HSP90AA1, DSPP, ACBD3, AKAP12, GOLGB1, STAT3, DDX60, ABCA1,
RALA, STC2, WSB1, IGF2, PCBP1, MSI2, SLC2A1, PRRC2C, JUP, HSP90AB1, UBXN4, FLNC, PDLIM5, RAD51B, SLC2A3, HUWE1, BAZ2A, CNNM4, EPRS1, APLP2, ITCH, ANP32E, CTSS, TMA7, EIF3A,
IBTK, TRPM7, MKRN1, BAZ1B, PLEKHA2, RAB7A, RAB5B, MICAL3, PPIG, EIF5, WARS1, ABHD3, SERPINE1, USP8, CBFA2T2, FOSL1, FBXL20, FNBP4, SLU7, PDIA3, JMY, RPRD2, CHD3, TBC1D22A, TMPRSS2,
ESYT2, DDX46, SUPT5H, EIF5B, DTNA, GNPDA1, TNRC6B, SREK1, WEE1, CLIP2, TOM1, SKIL, SEMA3B, PKP3, AKAP9, KDM7A, RSF1, SRRM1, CHD4, ZFHX3, SPTY2D1, EPB41, PPP1R15A, SRP54, SRPK2

Decreased expression (100):
GAPDH, HSPA5, FN1, ASPH, DCBLD2, S100A6, TPT1, ACTG1, ALCAM, ANXA2, TMSB10, ITGA2, FTL, LMO7, TM4SF1, HSP90B1, PABPC1, YWHAZ, S100A10, BHLHE40, SLC38A1, KRT7, UBC, RAD21, TRIO,
ERO1A, RPL8, NAMPT, LAMC2, MAL2, RPL34, FNDC3B, RPLP0, RPL35A, PGK1, MARCHF6, AHNAK, HNRNPA2B1, ELL2, RACK1, TMSB4X, RPLP1, PTK2, RPS24, TBL1XR1, RPL32, RPL19, LAMB3, CALM2, CD2AP,
TXNRD1, LOC112694756, SQSTM1, CAPN2, ITGB1, DSCAM, UBE2E2, CD55, RPS23, ATP1B1, RPL23, MBNL1, GPRC5A, RPS8, TFG, RPS5, RHEB, RPL12, HIF1A, CTNNB1, RPL27A, PKM, RPL11, GNAS, ADAM9,
EPCAM, CCNI, ENO1, ZFAND3, TMEM263, HMGA1, TSC22D2, NEDD4L, SCD, PLAU, APP, SMURF2, HMGB2, MAP4K5, RUNX1, RHOA, PTMA, EIF4G2, SDC4, RPL30, NR3C1, USP3, CCND1, HNRNPH1, DEK

Set: Tazarotene_NCI-H2347
Tazarotene perturbation in NCI-H2347 cell line (Tahoe Therapeutics)
